Organism: Homo sapiens
Source: Harmonizome dataset LINCS L1000 CMAP CRISPR Knockout Consensus Signatures
Set type: gene perturbation
Association: gene-gene associations by differential expression of gene A following perturbation of gene B
Measurement: gene expression by L1000 assay

Increased expression (249):
TSPAN4 SIRT3 PAN2 RPS4Y1 MBOAT7 TXLNA PAK1 IFRD2 TRIM28 SLC4A2 PACSIN2 DHCR24 BRD4 FASN PLK2 AKAP8 PLK1 CYTH1 TPSAB1 PKN1 NSMF PFKM EIF3B SPATA20 COL9A2
MGAT4B GRINA GOLGA8A PTMS GTSE1 PLXNB2 PRKCSH BMP2 ODC1 EIF1AY CBS CAD EREG ZBTB18 POLD1 BSG DBN1 PRRC2A ABCC3 VARS1 MRPS2 NETO2 MAN2C1 TPP1 CDC34
KRT8 ACADVL ZNF580 IPO9 LTBP2 SLC38A1 AGRN CDK5RAP3 PDE2A PDLIM7 ZDHHC4 ITGA3 SHMT2 UBE2S IQCE PENK PILRB DDAH1 SKIC2 BCAT2 TBC1D16 PNPLA6 RRBP1 MYBL2 PFKL
NVL MAD1L1 RNF43 AURKB RANGAP1 PTBP1 CNOT3 RAPSN CCNL2 FOXM1 LOXL2 MAZ CTPS1 TACC3 SF3A2 CDC42BPB AZU1 GAMT TCL1A LONP1 TST LMNB2 CLIP2 ATP5F1D TBL1X
ALDH4A1 INTS1 WASF1 SLC4A3 FAM117A ARID1A SCAMP4 MED16 RNPEP PIDD1 POLR2L IFITM3 GPR88 GNA11 P3H2 SNRNP70 KMT2B SLC35E2B KEAP1 SLC25A1 DEAF1 POLD2 OSBPL10 ZNF787 CD79A
CD151 PRR14 PTOV1 RNF40 GTF3C1 HGS BOP1 UBE2M CD81 SLC25A22 GTF2IRD1 CABIN1 FLJ22184 AKR7A3 WDR6 CUL7 THY1 ZNF692 MCOLN1 THOC6 KDM5D CNOT4 PIEZO1 SMG7 SMARCA4
DNMT3A WDR18 FZD2 PLEKHM1 ZNF544 GPX1 ADSL TFF1 APMAP ACTN1 MGRN1 POU2AF1 TGFB1 AMDHD2 KDELR1 SLC6A8 CDC20 GLOD4 SGSM2 SMCO4 OPLAH SOCS2 THOP1 LPCAT1 TARP
PPDPF GFOD3P TLN1 MBD3 SMYD2 PPP1R26 TGFBR2 LRP3 ATN1 NXF3 DCAF15 INTS6 FAAH ALB TNNT1 FAM86B1 KHSRP NUCB1 CBX6 EHMT2 UCKL1 EEF1A2 PDE4A SEMA3B TMEM158
LTBP4 ANKRD11 PKD1P1 VPS51 PUF60 SREBF2 CPTP EFNB2 GTPBP1 TNK2 TNIK SRRT DGCR8 INPPL1 CUL9 EIF4G3 AP5Z1 FAM110B HLA-DPA1 PTPA YARS1 PGLS TARDBP SLC12A9 CDK14
AMPD2 RRP9 SRM GABBR1 PAEP PRR7 PWWP3A PLXNA3 ERBB4 POLRMT GALNT10 PCYT2 CRYM KRT7 TECR SUPT5H AKT1 SNRNP200 CHI3L1 HPN EXOSC4 RBCK1 KCTD14 ERCC2

Decreased expression (250):
SSBP2, FXYD3, HOPX, IFI27, IFI44L, TACSTD2, AQP3, ABCA8, CSTA, TGFBR3, GABRP, PTK2, PEG3, AKR1C3, DKK1, PROM1, ATF3, TSPAN7, ANXA1, FABP4, XIC, CEACAM6, ITM2A, IFI44, NFATC3,
DCN, ADIRF, LMO2, APOD, ADH1B, MCL1, C3, TNFSF10, S100A9, ARMCX3, GJA1, EPCAM, TMPRSS4, ECM2, COL15A1, IFIT1, SERPINA1, RGCC, EHF, CEACAM5, ESRP1, COL5A2, CP, OAT, GLTP,
PALMD, MECOM, HERPUD1, LPAR1, HBB, CYP1B1, IKBKE, CTSK, S100P, CYP1A1, ACTA2, STAT3, LPAR6, MPZL2, RSAD2, XPO7, VLDLR, SPARC, RBMS1, CLDN10, KLF4, COL21A1, GPX2, C7, TXN,
SAT1, DUSP5, CYB5A, DMD, PIR, TCIM, ITGA6, S100A8, MANSC1, IL6ST, DRC9, CEACAM1, GNAQ, MPDZ, ALDH1A1, CXADR, CLEC2B, SERPINA3, SCGB2A1, RRAGA, TMEM47, RAB9A, FRZB, NRIP3, JAM3,
H2BC5, RAB25, SH3YL1, CASP10, NCK1, LY6D, HPGD, ME2, COL3A1, SRC, NUDT9, TSPAN31, BAALC, FABP5, GALNT12, COG5, IL20RA, CREM, PERP, NEK7, GAPDH, IFIT3, SSPN, COX7B, FZD6,
IFI16, CD99, ISG15, PPARG, SAR1B, SLC2A3, RGS5, CPM, CCNG1, LHFPL6, CXCL8, ANKRD6, SLC31A2, SORD, KANK1, TMEM100, FGFBP1, UPK1B, ADM, ISG20, SCPEP1, DEFB1, CLCA4, COX5B, MAN2A1,
CHMP5, SELENOT, ATP6V1G1, H1-2, GPM6B, MFAP4, CYB5R4, ADIPOQ, EPB41L4B, OAS2, EIF2S3, IFIT5, PCSK5, COMMD10, ATP5F1C, YWHAB, PDLIM3, IL1RN, FDX1, CSRP3, CYP4B1, SLPI, CD83, RAB1A, HSPA2,
AGR2, G0S2, KRT13, GNAI1, LUM, CFAP20, PLPP1, RAPGEF5, DDX21, TSPAN13, ATP5MG, AZIN1, ERP44, GPRC5A, SERINC5, EGFL6, IFI6, CXCL10, PDHX, SPARCL1, ABLIM1, GNAS, HOXB2, CLIC5, BMPR1A,
EMP1, TPBG, SPON1, B4GALT4, CLINT1, CCR1, AKR1C2, OAS3, FCGBP, SLC44A4, SPAG16, SLC26A2, ARHGEF3, MSX1, MYBPC1, ANGPT1, OAS1, PUDP, KRT6A, UBE2D2, MAP7, DCHS1, OLR1, CGRRF1, FBLN5,
CD14, NR2F2, IRF6, SELL, MREG, STK38L, TRAPPC2, SKP1, ABCG2, RELN, ZNF207, AVPI1, MOB4, SERPINB2, FN1, PELI1, PRDX1, CRYZ, PLS1, HTR2B, STOM, ATG5, PRPF4, CDH1, HS3ST1

Set: RBM10
RNA binding motif protein 10. This gene encodes a nuclear protein that belongs to a family proteins that contain an RNA-binding motif. The encoded protein associates with hnRNP proteins and may be involved in regulating alternative splicing. Defects in this gene are the cause of the X-linked recessive disorder, TARP syndrome. Alternate splicing results in multiple transcript variants.[provided by RefSeq, Mar 2011] (NCBI Entrez Gene Database, 8241)
Link: https://ncbi.nlm.nih.gov/gene/8241
